Gene set: GSK-591
Species: Homo sapiens
Database: Enrichr library LINCS L1000 Chem Pert Consensus Sigs
Set type: genes differentially expressed after treatment with a drug or compound
Resource: https://maayanlab.cloud/sigcom-lincs/#/Download

Up-regulated or higher (250):
ABLIM1, ADAMTS1, ADAMTS5, ADM, AGO2, AK4, AKT3, ALCAM, ALDOC, ANXA1, APLP2, APOC2, AQP3, ARHGAP32, ARHGEF6, ASRGL1, ATP2B4, AUTS2, B3GALNT1, BAG5, BANF1, BBOX1, BDNF, BHLHE41, BMP7,
BNIP3, BNIP3L, BSPRY, CASP1, CCDC81, CCP110, CD58, CD59, CD9, CDC42EP3, CDCA4, CDK1, CELSR2, CEMIP, CGA, CHAC1, CHEK1, CHRM3, CLDN10, CLNS1A, CLU, COG7, COPS2, CRISP3, CSGALNACT1,
CSNK1A1, CSRP2, CSTA, CTSV, CTSZ, CX3CR1, CXADR, CXCL10, CXCL9, CYBB, DAZAP2, DEPP1, DEPTOR, DHCR24, DHCR7, DNM3, DSP, DYRK1A, EFHD1, EFNB2, EFR3A, EHD3, EHF, EIF1AY, EMP2,
EMX2, ENO2, EPHA4, ERG28, ESRP1, ETV1, EXOC5, FABP7, FAM107A, FGF13, FGFR3, FIS1, FOLR1, FOXC1, FOXE1, FZD6, GABRA1, GABRP, GCA, GLUD1, GLUL, GPX1, GUCY1B1, HK2, HMGCS1,
HSPA1A, IDS, IFRD2, IGFBP3, IL1RN, INHBA, INSIG1, IPCEF1, IRS2, KCNK1, KDM5D, KDM7A, KHDRBS3, KRAS, KRT14, KRT15, KRT17, KRT23, KRT5, KRT6A, KRT6B, KRT7, LAPTM5, LCP2, LGR5,
LRIG1, LRRN3, LST1, LYPD3, MAMLD1, MAP3K5, MAP7, MAPK6, MBP, MFGE8, MFSD6, MNDA, MSMO1, MTMR1, MYB, MYO5C, NAV3, NEBL, NPY, NQO1, NR1D2, NRGN, NSDHL, NTRK2, NUSAP1,
OLR1, OXA1L, OXR1, PAK1, PBX3, PCLAF, PDE4B, PEA15, PER2, PERP, PHLDA2, PI3, PIK3CB, PLAU, PLXNC1, PODXL, PPL, PPME1, PTPRN2, PTPRZ1, PUF60, PXDN, RAB14, RAB27A, RAB3B,
RASGRP1, RPRM, RPS4Y1, RUNX1, S100A14, S100A2, S100A7, S100A8, S100A9, SCD, SCGB2A1, SELL, SEMA4D, SERINC5, SERPINB2, SFN, SH3YL1, SLC15A2, SLC1A1, SLC1A3, SLC27A2, SLC2A1, SLC2A3, SMARCA2, SNAP25,
SPINK2, SPINK5, SPINT1, SPON1, SPRR1B, SPRR3, SPRY4, SQLE, SQSTM1, SRSF5, ST6GALNAC2, STC1, STMN2, SUSD4, SV2B, TACSTD2, TCN1, TFAP2C, THBS1, THEM6, THY1, TIMM9, TIPRL, TKT, TMEM45A,
TMEM47, TMEM87A, TMOD1, TMPRSS4, TNC, TNFRSF11B, TNFSF13, TNFSF4, TNKS2, TPM4, TRAF3IP2, TRIB2, TRIM29, TRPM3, TXNDC9, TYRO3, VLDLR, VSNL1, WDR82, WFDC2, XPO7, ZFP36L2, ZNF185, ZNF274, ZNF430

Down-regulated or lower (247):
ABAT, ABCA5, ABCA8, ABCG1, ABHD3, ABHD6, ACAA1, ACAA2, ACADVL, ACTC1, ADGRG2, ADIRF, AGR2, AHCYL2, AKAP12, AKR1B10, AKR1C1, AKR1C2, AKR1C3, ALB, ALDH1A2, ALDOB, ALOX5, AMIGO2, AMZ2,
ANK2, ANPEP, ANXA2, ANXA4, ANXA6, AP2A2, APOB, ARG2, ARHGAP29, ARMCX2, ASL, BCHE, BDH2, BLNK, BMP4, BTG2, C4BPA, CA12, CALCA, CASP10, CAV1, CBS, CCL20, CCNB1, CCNE1,
CD19, CD209, CD79A, CDA, CDH17, CDKN1A, CES2, CFTR, CHI3L2, CHKB, CHRDL1, CHST2, CIRBP, CKB, CLCA1, CLEC3B, COA3, COCH, COL6A2, COLEC12, CPT1A, CRABP1, CRLF1, CTSH, CXCL2,
CXCL3, CYP1A1, CYP1B1, DBN1, DCHS1, DCXR, DDR2, DEFA5, DES, DHRS11, DHRS7, DLC1, DLK1, DMBT1, DNAJC12, DNASE1L3, DSTN, DYNLT1, EDN3, EIF4G1, EMILIN1, EMP3, EXOSC10, EZR, FABP1,
FABP4, FBXO11, FGB, FGFR1, FKBP11, FLNA, FOXO1, FRZB, FSTL1, FXYD2, FZD2, GALNT10, GAS2, GCNT3, GGCX, GLS, GOLM1, HAUS3, HEPH, HERPUD1, HS2ST1, HSD11B2, HSPA8, ID1, ID3,
IFI30, IFI35, IFI44, IFI44L, IFI6, IFT25, IGF2BP3, IGFBP1, IL10RA, IL11RA, IL13RA2, IRF7, ISG15, JCHAIN, KMO, KRT20, LAMB1, LGALS4, LOXL2, LPCAT1, LPL, MAB21L2, MALL, MDK, ME2,
MEST, MFAP4, MGP, MMP2, MRPS16, MS4A1, MSX1, MT1M, MTUS1, MX1, MXRA7, MZB1, NCAM1, NFATC3, NINL, NIT1, NPTX2, NR3C1, NTAN1, OLFM4, ORC1, ORM1, P3H4, P4HB, PAPSS2,
PBLD, PCK2, PCNA, PDE8A, PDGFC, PFN2, PGC, PLA2G2A, PLEKHM1, PLIN2, PNKP, PNMA2, POLG2, POU2AF1, PRKCB, PROCR, PRSS3, PTGS2, PVALB, PXMP2, RAMP1, RARRES2, REG1A, RRBP1, RTN2,
SCAF4, SDF2L1, SERPINE2, SHMT2, SI, SIK1, SLC16A1, SLC26A3, SLC38A1, SLC3A1, SLC6A15, SLC75A1, SLIT2, SMTN, SPINK1, SRGN, SRM, STAB1, STAP1, STUB1, SULT1A1, SULT1A2, SULT1C2, SUSD5, SYNM,
SYNPO, TBCB, TFPI, TFPI2, TGFBI, THBS3, THBS4, TMED5, TMEM106C, TNFRSF17, TOM1L1, TOMM34, TPD52, TSPAN7, TSPAN8, TUBB2B, TXLNA, UCHL1, VAMP5, VWF, ZFHX4, ZNF423
